Set: Flutamide_NCI-H1792
Species: Homo sapiens
Database: Harmonizome dataset Tahoe Therapeutics Tahoe 100M Perturbation Atlas
Description: Flutamide perturbation in NCI-H1792 cell line (Tahoe Therapeutics)
Set type: drug perturbation
Association: gene-drug perturbation associations by differential expression of gene following drug perturbation
Measurement: gene expression by RNA-seq

Increased expression (100):
LOX VIM IGFBP3 FN1 CXCL8 CAMK1D SDK1 PTPN12 STC1 AKAP12 PITPNC1 MYC SERPINE1 ITPR1 NDRG1 MEF2A CD44 SRGAP1 EGFR PHLDA1 PCBP2 NFAT5 TGM2 ARHGAP5 USP34
ITGA2 MTSS1 EEF2 HIVEP2 ZFP36L1 TIMP1 ABCA1 DOCK5 TMSB10 FTH1 AKAP13 SCD P4HB GLCCI1 HMGA2 APBB2 ZEB2 CA12 NAV2 S100A6 KDM2A MAGI2 RICTOR ITCH GRB10
BNIP3L DPYD TFPI NR3C1 MINDY2 LRRFIP1 PLOD2 HDAC9 RBPJ MACF1 MSRB3 MAP4K4 LOXL2 VEGFA RABGEF1 VMP1 RAP1B GAPDH SEMA3A HIPK2 B2M TANC2 ABTB2 LDHA EXT1
EIF1 NTN4 RCOR1 GBE1 NEDD4L NOTCH2 ANTXR2 PLIN2 FLNB MAST4 TFPI2 HMGA1 FHL2 EFNA5 KTN1 RNF24 CCDC88A NAV1 JMJD1C PALM2AKAP2 ANGPTL4 LUZP1 BNIP3 ITGB3 ARIH1

Decreased expression (100):
HSPA5, NAMPT, HSP90B1, RBM39, NCOA7, IER3, SOD2, PTGS2, TXNRD1, SMAD3, AHNAK, CSGALNACT1, HIF1A, OGA, KDM3A, HNRNPA2B1, PARD3, CANX, TBC1D5, RPS24, PTMA, DDIT3, USP3, FUT8, MAP3K2,
HSPD1, H1-0, TAF1D, SLC7A11, EZR, PAPPA, YBX1, STAT1, RRBP1, TNFRSF10B, LRMDA, SLC38A1, PJA2, HSP90AA1, FRMD5, AP3B1, NFKBIZ, IGF2R, SCLT1, KCTD16, DDX5, CDH2, DPYSL3, PRELID2, XPO1,
MIS18BP1, FBXO32, EIF3A, UBE2O, FAM20C, KCNQ5, OLA1, RPLP1, PARP14, LCORL, YWHAE, GCC2, RAD21, MARCHF6, LRP1B, MORF4L2, PID1, SDC4, SQSTM1, ANAPC5, BRIP1, PTPRR, IFRD1, RSRC2, RB1CC1,
MAD1L1, BZW1, SLC6A6, RPL38, SLC5A3, DDX60L, NUCKS1, RPL4, TMEM263, ZNF292, HNRNPH1, PPP2R2A, HSP90AB1, ADAMTS16, G2E3, ARID4B, MIPOL1, CAB39, TCF12, SYT1, RPS6, GNAQ, ZMYND8, ANKRD11, COTL1
